# CPC012 MCF7 24H-BRD-K65050353-10.0

Organism: Homo sapiens
Source: Enrichr library LINCS L1000 Chem Pert
Set type: genes differentially expressed after treatment with a drug or compound
Resource: https://clue.io/

Up-regulated or higher (78):
- LINC00574 (long independently transcribed non-coding RNA 574)
- LDLRAP1 (low density lipoprotein receptor adaptor protein 1)
- TCP10L3 (t-complex 10 like 3 (pseudogene))
- CYP51A1 (cytochrome P450 family 51 subfamily A member 1)
- ARHGEF10 (Rho guanine nucleotide exchange factor 10)
- PLXNA1 (plexin A1)
- TSPAN6 (tetraspanin 6)
- ADRA1A (adrenoceptor alpha 1A)
- NSUN5P1 (NSUN5 pseudogene 1)
- OGFOD1 (2-oxoglutarate and iron dependent oxygenase domain containing 1)
- PRPF18 (pre-mRNA processing factor 18)
- ZNF839 (zinc finger protein 839)
- IGLL1 (immunoglobulin lambda like polypeptide 1)
- SPDL1 (spindle apparatus coiled-coil protein 1)
- MTMR7 (myotubularin related protein 7)
- HTR3A (5-hydroxytryptamine receptor 3A)
- LMO4 (LIM domain only 4)
- CLCNKB (chloride voltage-gated channel Kb)
- CCDC170 (coiled-coil domain containing 170)
- BIRC3 (baculoviral IAP repeat containing 3)
- COL4A3 (collagen type IV alpha 3 chain)
- COMT (catechol-O-methyltransferase)
- HTR5A (5-hydroxytryptamine receptor 5A)
- ZNF93 (zinc finger protein 93)
- SLC29A1 (solute carrier family 29 member 1 (Augustine blood group))
- RFPL2 (ret finger protein like 2)
- CHD8 (chromodomain helicase DNA binding protein 8)
- CES1P1 (carboxylesterase 1 pseudogene 1)
- NCR3 (natural cytotoxicity triggering receptor 3)
- LILRB3 (leukocyte immunoglobulin like receptor B3)
- SLC3A2 (solute carrier family 3 member 2)
- NBR1 (NBR1 autophagy cargo receptor)
- ZNHIT1 (zinc finger HIT-type containing 1)
- DKFZP434C153
- SLC22A1 (solute carrier family 22 member 1)
- UTP25 (UTP25 small subunit processome component)
- L1CAM (L1 cell adhesion molecule)
- ITGB2 (integrin subunit beta 2)
- UMPS (uridine monophosphate synthetase)
- PLXDC1 (plexin domain containing 1)
- FSHR (follicle stimulating hormone receptor)
- CYP2A7P1 (cytochrome P450 family 2 subfamily A member 7 pseudogene 1)
- NQO2 (N-ribosyldihydronicotinamide:quinone dehydrogenase 2)
- NUCB1 (nucleobindin 1)
- GDI2 (GDP dissociation inhibitor 2)
- PRX (periaxin)
- IL16 (interleukin 16)
- PLS3 (plastin 3)
- CEP192 (centrosomal protein 192)
- PEA15 (proliferation and apoptosis adaptor protein 15)
- EIF4E (eukaryotic translation initiation factor 4E)
- INPP5B (inositol polyphosphate-5-phosphatase B)
- ZNF443 (zinc finger protein 443)
- ZRSR2 (zinc finger CCCH-type, RNA binding motif and serine/arginine rich 2)
- PLP1 (proteolipid protein 1)
- RABGAP1 (RAB GTPase activating protein 1)
- COPZ1 (coat protein complex I subunit zeta 1)
- ZNF287 (zinc finger protein 287)
- IGF2R (insulin like growth factor 2 receptor)
- SIKE1 (suppressor of IKBKE 1)
- ADA (adenosine deaminase)
- ADAMTS8 (ADAM metallopeptidase with thrombospondin type 1 motif 8)
- ARID1A (AT-rich interaction domain 1A)
- BAZ2A (bromodomain adjacent to zinc finger domain 2A)
- CDK17 (cyclin dependent kinase 17)
- ZNRF4 (zinc and ring finger 4)
- MT1G (metallothionein 1G)
- CARS2 (cysteinyl-tRNA synthetase 2, mitochondrial)
- MAP2K2 (mitogen-activated protein kinase kinase 2)
- MMP1 (matrix metallopeptidase 1)
- ULK2 (unc-51 like autophagy activating kinase 2)
- MEIS3P1 (Meis homeobox 3 pseudogene 1)
- ABI2 (abl interactor 2)
- KNL1 (kinetochore scaffold 1)
- FAM149B1 (family with sequence similarity 149 member B1)
- ASAP2 (ArfGAP with SH3 domain, ankyrin repeat and PH domain 2)
- MSX1 (msh homeobox 1)
- DPYSL4 (dihydropyrimidinase like 4)

Down-regulated or lower (76):
- RAB27A (RAB27A, member RAS oncogene family)
- ACOX3 (acyl-CoA oxidase 3, pristanoyl)
- NRIP3 (nuclear receptor interacting protein 3)
- ZNF451 (zinc finger protein 451)
- ATXN7L1 (ataxin 7 like 1)
- FOLH1 (folate hydrolase 1)
- ACTG1 (actin gamma 1)
- CLEC5A (C-type lectin domain containing 5A)
- ASIC3 (acid sensing ion channel subunit 3)
- FEZ2 (fasciculation and elongation protein zeta 2)
- ACTB (actin beta)
- POP4 (POP4 ribonuclease P/MRP subunit)
- CD180 (CD180 molecule)
- ATP2A3 (ATPase sarcoplasmic/endoplasmic reticulum Ca2+ transporting 3)
- CNOT4 (CCR4-NOT transcription complex subunit 4)
- CASKIN2 (CASK interacting protein 2)
- ADAM5 (ADAM metallopeptidase domain 5 (pseudogene))
- NT5C (5', 3'-nucleotidase, cytosolic)
- DVL2 (dishevelled segment polarity protein 2)
- PIP4K2B (phosphatidylinositol-5-phosphate 4-kinase type 2 beta)
- DECR1 (2,4-dienoyl-CoA reductase 1)
- KAT6A (lysine acetyltransferase 6A)
- CD3G (CD3 gamma subunit of T-cell receptor complex)
- SATB1 (SATB homeobox 1)
- ARHGAP35 (Rho GTPase activating protein 35)
- ASMT (acetylserotonin O-methyltransferase)
- FAM13A (family with sequence similarity 13 member A)
- SQOR (sulfide quinone oxidoreductase)
- RHOV (ras homolog family member V)
- HARS1 (histidyl-tRNA synthetase 1)
- CALCRL (calcitonin receptor like receptor)
- CASP10 (caspase 10)
- TFPI (tissue factor pathway inhibitor)
- BLK (BLK proto-oncogene, Src family tyrosine kinase)
- DDB1 (damage specific DNA binding protein 1)
- PGRMC1 (progesterone receptor membrane component 1)
- CDKN1A (cyclin dependent kinase inhibitor 1A)
- MELK (maternal embryonic leucine zipper kinase)
- IGFBP1 (insulin like growth factor binding protein 1)
- ARRB2 (arrestin beta 2)
- CES3 (carboxylesterase 3)
- ACTN2 (actinin alpha 2)
- MNAT1 (MNAT1 component of CDK activating kinase)
- TNIP1 (TNFAIP3 interacting protein 1)
- MTCL1 (microtubule crosslinking factor 1)
- RBM15B (RNA binding motif protein 15B)
- CDK4 (cyclin dependent kinase 4)
- PCLAF (PCNA clamp associated factor)
- DOP1A (DOP1 leucine zipper like protein A)
- HLA-DQB1 (major histocompatibility complex, class II, DQ beta 1)
- CEACAM1 (CEA cell adhesion molecule 1)
- AGK (acylglycerol kinase)
- DCAF11 (DDB1 and CUL4 associated factor 11)
- ETAA1 (ETAA1 activator of ATR kinase)
- ASGR2 (asialoglycoprotein receptor 2)
- MYL9 (myosin light chain 9)
- ZNF586 (zinc finger protein 586)
- TOPBP1 (DNA topoisomerase II binding protein 1)
- PGGHG (protein-glucosylgalactosylhydroxylysine glucosidase)
- DHX9 (DExH-box helicase 9)
- MAGI1 (membrane associated guanylate kinase, WW and PDZ domain containing 1)
- APOC4 (apolipoprotein C4)
- DUSP3 (dual specificity phosphatase 3)
- NNT (nicotinamide nucleotide transhydrogenase)
- BRCA2 (BRCA2 DNA repair associated)
- LRRC41 (leucine rich repeat containing 41)
- SYPL1 (synaptophysin like 1)
- GPD2 (glycerol-3-phosphate dehydrogenase 2)
- ZNF132 (zinc finger protein 132)
- ATP2C1 (ATPase secretory pathway Ca2+ transporting 1)
- FBXO38 (F-box protein 38)
- HUS1 (HUS1 checkpoint clamp component)
- ARHGEF9 (Cdc42 guanine nucleotide exchange factor 9)
- TM9SF3 (transmembrane 9 superfamily member 3)
- LSR (lipolysis stimulated lipoprotein receptor)
- TPD52L2 (TPD52 like 2)
